Set: trichostatin A-6879
Species: Homo sapiens
Database: Harmonizome dataset CMAP Signatures of Differentially Expressed Genes for Small Molecules
Set type: small molecule perturbation
Association: gene-small molecule associations by differential expression of gene following small molecule perturbation
Measurement: gene expression by microarray

Increased expression (98):
ABCB9 ACSBG1 AHNAK2 ALDOC ARL4C ARMCX2 ATG2A BAIAP2 BAIAP3 CCDC28A CHAC1 CLGN CLMN CORO1A CRISPLD2 CXADR CYP46A1 CYP4F2 DENND3 DHRS2 DNAJC12 DNAJC6 DPYSL4 DYRK3 ELOVL4
FKBP1B FSCN1 FYN GEM GFPT2 GLDC GLRX GRK5 GTF2B H1-0 HEY1 HSD17B11 IFI6 IGFBP3 IRF7 ITM2C KIAA0513 KIF13B KIF5C KIFAP3 KLHL24 LIMA1 LRRC49 LYST LZTS3
MAN1C1 MAP1B MAPRE2 MAST3 MLF1 MMD MT1E NDE1 NEDD9 NME7 NPC1 NXN OPTN PBXIP1 PIK3CD PRPH RAI2 RGL1 RGS2 RP2 RPL3L RTN2 RUNDC3B SAT1 SELENOP
SERPINB5 SERPINB9 SERPINI1 SH3GL3 SIRT4 SLC17A7 SLC26A2 SNAI2 SOX9 SPSB3 STON1 STXBP1 SYT11 TMSB15A TUFT1 ULBP2 WDR19 WDR47 WIPI1 ZCCHC24 ZDHHC11 ZNF10 ZNF204P

Decreased expression (100):
ACKR3, ACVR2B, ADNP, AMIGO2, AP5S1, ASPSCR1, BRINP3, CALHM2, CBFA2T3, CBR3, CCND1, COA7, COIL, CTCF, CTDSP1, CTPS1, DEAF1, DKK1, DOLPP1, DUSP4, EFNA1, EP300, ERMAP, ESRP2, FJX1,
FOXA1, GATA3, GATA4, GTF2IRD1, HIRIP3, HOXC11, INHBB, IRS1, IRX4, IRX5, KAT6B, KCNN4, KCTD15, KEAP1, LRFN4, MACROH2A2, MEPCE, MID1IP1, MSL1, MTG1, MYC, NFKB1, NPY1R, NR2F2, NRIP1,
NUAK1, P2RY2, P2RY6, PHLDA3, PLK1, POGK, PP14571, PPAN, PRR15L, PTPN9, RASGRP1, RBM23, RCOR3, SEMA4C, SETD1B, SFMBT1, SLC35F2, SMG9, SNHG20, SREK1, SRSF4, STC2, SYTL2, TGFB3, TGIF1,
THOC6, TLCD3A, TMEM268, TOE1, TRIB1, TRIB3, TRIM16, TRIM8, TSKU, TSSC4, UBTF, UBXN8, WDR74, XBP1, YJU2, ZBED1, ZC3H4, ZFHX3, ZHX2, ZIC1, ZNF253, ZNF282, ZNF33B, ZNF692, ZNHIT2
